Organism: Homo sapiens
Source: Enrichr library L1000 Kinase and GPCR Perturbations
Set type: genes differentially expressed after knockdown, knockout, mutation or overexpression of the named gene
Resource: https://clue.io/

Up-regulated or higher (300):
AAK1, ABCB11, ABCB4, ABCB7, ACHE, ACO2, ACVR1B, ADAMTSL2, ADAT1, ADGRV1, ADRB2, ALPK3, ALX4, ANGPTL8, APBA1, APBB3, AQP6, AQR, ARHGAP44, ARSB, B3GALT4, BAHD1, BECN1, BLMH, BRAP,
BRME1, BZW2, C1orf115, C1orf35, CACNA1S, CASP7, CASP9, CCDC28A, CCDC40, CCDC57, CCDC70, CCDC82, CCDC92, CCKAR, CCR7, CD209, CDC16, CELF3, CEP43, CEP72, CHST4, CHST5, CIITA, CIRSR, CLDN6,
CNOT4, CNR1, COL4A1, CPLX2, CRYBA2, CRYBB2P1, CRYGA, CSNK1G1, CSTA, CTNNB1, DBP, DCHS2, DCTN2, DDI2, DDX31, DERL1, DIPK2B, DMWD, DRD2, DROSHA, DUSP6, DYSF, EFR3B, EGLN3, EPO,
ESD, EVI5, EXOC6B, FAM153A, FAM224A, FAM76A, FANCA, FCGR1A, FDPS, FECH, FES, FGF13, FGF21, FKBP6, FNBP1L, FRAS1, FRAT1, FRG1, FSTL4, GABRB2, GJB5, GOLGA1, GOSR2, GPM6A, GPR12,
GPR88, GRIN2A, GTF3C4, GTF3C5, GUCA1B, GUCY2F, H2AC15, H2AZ1, H3C11, H4C11, H4C7, HCG9, HEATR1, HES1, HLA-DQB2, HOXA7, HRH4, HROB, HSD17B2, HTR1B, HTR4, IFT140, IGF2R, IGHG1, IKZF5,
INE1, INHBC, ITFG1, ITGB1, KLHL36, KRT33A, KRT35, KRT85, KRTAP5-8, KSR1, LAMB4, LENEP, LGI2, LHX3, LIAS, LOC100131825, LOC441601, LOC79015, LTC4S, MAK16, MANBA, MAP4K3, MAP6D1, MC3R, MCF2L-AS1,
MCF2L2, MCHR1, MECR, MFAP3L, MFSD11, MKI67, MLXIP, MMP16, MPHOSPH6, MS4A2, MS4A4A, MT1G, MYCN, NAGA, NHEJ1, NHLH2, NIPBL, NOAZFP, NPY6RP, NR1H4, NR2E1, NSUN6, NXPH4, OPTN, OR10H3,
OR6A2, P2RX6, P2RY1, P2RY4, PAGE4, PCDHA2, PCDHGA11, PCDHGB5, PCDHGB6, PCSK6, PDCD11, PDE10A, PDK3, PDPR, PFKFB1, PIBF1, PKIG, PLD1, PLEKHH3, PMS2P1, PMS2P2, PMS2P3, PNLIPRP2, PPFIA1, PPIP5K2,
PPP1R2C, PRDM11, PRKACG, PRO2012, PROX1, PRPF18, PSEN2, PTCD1, PTCH2, PTENP1, PTPN13, PTPRB, QTRT2, RAP2B, RARS2, RASGRP2, RASGRP3, RBM12B-AS1, RBP3, REST, RFC1, RHEB, RMND5B, RNASE1, RNF186,
ROM1, RRP12, RUVBL1, SCAF11, SCAI, SCN3B, SETD1A, SIAH1, SLC18A3, SLC24A1, SLC38A10, SLC39A9, SLC4A1, SLC6A11, SLTM, SMARCD2, SNCAIP, SNRK, SP2, SPAG11A, SREBF2, SSTR2, STAU1, STEAP1, STXBP5L,
SYNGR4, TAAR2, TACR1, TALDO1, TAPT1, TAS2R13, TAS2R3, TBCD, TCOF1, TEKT2, TEX28, TFDP3, TIE1, TM9SF3, TMEM59L, TMPRSS6, TRAM2, TRPC5, TSPAN2, TSSK2, TTC21B, TTC3, TTF1, TTI2, TTPA,
TUB, TUBA8, TXNL4B, UMOD, UPF2, VAC14, VDAC1, WNT1, WWC1, YBX1, YBX3, ZBTB18, ZCCHC10, ZCCHC4, ZFAND3, ZFX, ZNF132, ZNF211, ZNF222, ZNF234, ZNF446, ZNF778, ZNHIT6, ZSCAN12, ZSCAN5A

Down-regulated or lower (300):
ABR, ACADVL, ADAMTS8, ADCYAP1, ADGB, ADGRB3, AGBL3, ALG12, AMELX, AP4E1, AP4M1, APBA2, APBA3, APOE, AQP5, ARIH2, ARPC4, ARTN, ASCL1, ASMTL-AS1, ATOSB, ATRNL1, ATXN3L, ATXN8OS, B3GALT2,
BAG4, BMP15, BPESC1, BRPF1, BTC, BTK, C19orf73, C1orf21, C9, CALML3, CASR, CCDC121, CCDC177, CCNP, CD72, CDH9, CDKL5, CEBPE, CELP, CHD9, CILP, CLASP2, CLCA3P, CLDN14, COL3A1,
CORO7, CSRP1, CYP2C19, CYSLTR1, DCTD, DDX52, DELEC1, DENND6B, DIAPH3, DIP2C, DOCK10, DSTNP2, DVL1, DYM, EIF2B5, EMC6, FAM131B, FAM13C, FBXO4, FBXO46, FER1L4, FGF18, FOXN1, FOXP3, FUCA1,
FZD9, GABARAPL3, GAP43, GAPVD1, GCM2, GEMIN7, GHR, GJA5, GLRX2, GNAT3, GP5, GP6, GPR107, GPR17, GPR65, GSK3A, GTF2H3, GUCA1A, H2BC15, HBEGF, HEXA-AS1, HNRNPA3P1, HNRNPL, HPCAL1, HSP90B1,
ID2B, IFNA1, IFNA10, IFNA2, IFNA5, IFNA8, IL12RB1, IL17RC, ILRUN, ITGA2, KCNAB3, KCNJ13, KCNK13, KEL, KIF1C, KIF25-AS1, KIR2DS3, KIR3DX1, KLHL22, KLRA1P, KRT9, KRTAP5-9, KRTAP9-9, LARGE1, LCK,
LHX5, LIFR, LINC00588, LINC00837, LINC01565, LOC100130354, LOC100131298, LOC100272228, LOC1720, LONRF3, LPAR3, MAGEC2, MAP3K14, MAPKAPK3, MATCAP2, MBIP, MBNL2, MC5R, METTL16, MFN2, MGC13053, MGC4859, MID2, MIEF1, MLNR,
MMP15, MNAT1, MORC1, MS4A5, MSC, MTRF1L, MUSK, MYO7B, MYOZ2, NAA60, NALF1, NDRG3, NECTIN1, NOL9, NPHP1, NPPA, NRGN, NRSN2, NTM, NUDT7, OPRM1, OR10H2, OR2F2, OR2J2, OR2S2,
OR2W1, OR7E87P, PAK5, PAPOLB, PAX4, PAX7, PCDH11X, PCDHB1, PCDHB17P, PCDHB8, PCDHGA3, PCID2, PDE3B, PDE5A, PES1, PEX5L, PF4V1, PHTF1, PIGP, PKD1, PLA2G6, PLA2R1, PLEKHM1, PNPO, POFUT1,
POFUT2, POLR2F, POLR2J, POLR3G, PPARA, PRDM10, PRKAA2, PRLH, PRR14, PRY, PSMA2, PSME4, PTPRJ, PTTG2, PURG, PYGM, RAB40AL, RAB9BP1, RAD9A, RASA2, RBM26, RBM28, REC8, RFX3, RGR,
RHOT2, RNF17, RNF2, RNFT1, S1PR5, SAMHD1, SCIN, SCN1B, SCN5A, SGCG, SHOX, SIGLEC8, SLC20A2, SLC25A31, SLC30A4, SLC39A1, SLC4A10, SLC5A12, SLC6A6, SMAD3, SMG5, SMG7-AS1, SMIM2, SPAST, SPATA1,
SPIN1, SPO11, SPP2, SPRYD7, SPTLC2, SPTLC3, SSPN, STK25, SZRD1, TAFAZZIN, TAL1, TBCCD1, TES, TIGD6, TIMM23, TINAGL1, TM9SF1, TMEM120B, TNFAIP1, TNFRSF10D, TNP1, TRMT44, TRPM8, TTTY2, TUBB7P,
TUBG1, TUBGCP3, UBE2L3, UBQLN4, UGGT1, UQCRC1, USP11, VPS28, VPS54, YES1, ZBTB48, ZFP30, ZFTRAF1, ZIC4, ZNF157, ZNF276, ZNF335, ZNF355P, ZNF362, ZNF408, ZNF440, ZNF609, ZNF674, ZNF80, ZXDB

Gene list: GABBR1 knockdown 96h HCC515
